Organism: Homo sapiens
Source: CM4AI KOLF21J CRISPRi Gene Perturbation Atlas, Harmonizome

Up-regulated genes (188):
ABI3, ACR, ACSL5, ADGRA1, ALKBH4, ANKRD33, ANXA13, ANXA2R, AP1M1, AQP7, ASIC4, B4GALNT1, BSDC1, BTG4, BTNL9, C17orf113, C5orf46, CA4, CAMK2A, CAPSL, CASQ1, CCDC116, CCDC87, CCDC9B, CCL5,
CD27, CERS6, CETP, CFAP45, CFAP99, CFI, CHRNB2, CIBAR2, CLCNKB, CLPTM1, CMPK2, COL4A4, COL6A1, CPA2, CRB1, CST7, CTXND1, CYP27B1, DDX24, DEFB109B, DGCR6, DNAJB13, EBF2, ENKUR, ENPP6,
ENTHD1, EPB42, EPHB6, ERAP2, ESPN, EXOC6B, FAM177B, FAM186A, FBXW7, FLACC1, FOLR1, FRK, GDPD4, GNRHR, GOLGA7B, GPM6A, GPR12, GPR157, GPR85, GYS2, H3-5, HNF1A, HORMAD1, HPGDS, HSH2D,
HTR4, IFITM10, IGSF22, IL4I1, ISM2, ITGB3BP, KCNK4, KRT86, LEP, LHFPL7, LMNTD1, LOC112694756, LOC124902436, LRRC36, LTB4R2, LY6G5C, MARF1, MBOAT4, MEIG1, MYBPHL, MYOCOS, NLRP9, NPFFR1, NSG2, NXF2B,
ONECUT3, OOSP1, OPN1SW, OR2AG1, OR4M2, OR52A5, OR7D2, OSGIN1, OTOF, PCDHAC1, PCDHGA4, PCGF2, PDIA2, PDZK1IP1, PIGF, PITX1, PLAAT2, PLGLB2, PLN, POTEF, POTEJ, PRAP1, PRSS54, PRTG, PSD2,
PTAFR, PTGER3, PTH1R, PUS7, QRFP, RAMP3, RASSF6, RBM10, RD3, RFPL3, RFXAP, RNF225, RNGTT, RTP3, S100A14, SAMD7, SCRT2, SCT, SELENOS, SENP6, SIRPB2, SLC22A16, SLC28A1, SLC28A3, SLC46A3,
SLFN11, SLITRK6, SLX1B, SOWAHB, SP100, SP6, SPATA9, SPDYE2B, SPHK1, SPMIP11, STING1, STMND1, STOML3, TAS2R46, TDRD6, TEKT5, TEX46, TLR2, TLX2, TMEM191B, TMIGD1, TMPRSS13, TNIP3, TNK1, TRPV6,
TYRP1, UNC93A, UPB1, UTS2B, VMO1, VSX1, VTCN1, WDR64, XKRX, YPEL4, ZFP36L2, ZHX3, ZNF138

Silenced gene: DBI
